# Fedratinib (hydrochloride hydrate)_CHP-212

Organism: Homo sapiens
Source: Harmonizome dataset Tahoe Therapeutics Tahoe 100M Perturbation Atlas
Set type: drug perturbation
Association: gene-drug perturbation associations by differential expression of gene following drug perturbation
Measurement: gene expression by RNA-seq

Fedratinib (hydrochloride hydrate) perturbation in CHP-212 cell line (Tahoe Therapeutics)

Increased expression (100):
AKAP12, VCL, HSP90AB1, GBE1, MEIS2, LPIN1, DST, MAP1B, PLAT, EXT1, FAM13A, ACTG1, FMN1, PCBP2, TLE4, HELZ, LRRFIP1, CADM1, MEF2A, GPC5, ZCCHC7, PDE3A, DSCAM, FNDC3B, P4HB,
NRG1, APP, RBPJ, LIMCH1, REV3L, PABPC1, EIF4B, MDM2, WDR45B, ASH1L, TIMP3, STARD4, MBNL2, NFE2L1, NDRG1, SEC31A, ITPRID2, SLITRK6, ZNF292, VMP1, SCN9A, LINGO2, NFAT5, SLC2A3, TIMP2,
KDM4C, ENO1, PRKCA, KMT2C, CANX, LRBA, SEPTIN9, GOLGA4, AKT3, CDH10, PRKAR1A, DPH6, PHF3, EIF3A, CD55, TPR, TMF1, ESYT2, MYO9A, MMAB, CUL3, UBA6, ENPP2, NPM1, FNBP1,
CSNK1D, PRPF3, HERC4, YTHDC1, HNRNPA1, MYH9, TMTC2, NBEA, DNAJC5, CYTH1, ZNF395, CCNY, ENAH, ARRDC3, MSI2, GPC6, MBTD1, CLTC, AGAP1, NPAS2, ZNF638, PHC3, FNDC3A, ZC3H11A, PTPN13

Decreased expression (100):
- IGF2 (insulin like growth factor 2)
- DDX1 (DEAD-box helicase 1)
- RPL35A (ribosomal protein L35a)
- RPLP1 (ribosomal protein lateral stalk subunit P1)
- RPL23 (ribosomal protein L23)
- GAPDH (glyceraldehyde-3-phosphate dehydrogenase)
- RPS6 (ribosomal protein S6)
- RPS24 (ribosomal protein S24)
- RPL34 (ribosomal protein L34)
- RPL38 (ribosomal protein L38)
- RPS19 (ribosomal protein S19)
- TPT1 (tumor protein, translationally-controlled 1)
- TMSB10 (thymosin beta 10)
- VIM (vimentin)
- RPL31 (ribosomal protein L31)
- RPL27 (ribosomal protein L27)
- RPL19 (ribosomal protein L19)
- FTL (ferritin light chain)
- HSPA5 (heat shock protein family A (Hsp70) member 5)
- RPL32 (ribosomal protein L32)
- RPL37A (ribosomal protein L37a)
- RPL26 (ribosomal protein L26)
- RPS3 (ribosomal protein S3)
- HSP90AA1 (heat shock protein 90 alpha family class A member 1)
- RPL36 (ribosomal protein L36)
- SLC25A37 (solute carrier family 25 member 37)
- PTMA (prothymosin alpha)
- S100A9 (S100 calcium binding protein A9)
- RPS20 (ribosomal protein S20)
- NME2 (NME/NM23 nucleoside diphosphate kinase 2)
- RPS5 (ribosomal protein S5)
- RPS23 (ribosomal protein S23)
- TBX2 (T-box transcription factor 2)
- RPL11 (ribosomal protein L11)
- FAM162A (family with sequence similarity 162 member A)
- SLC25A36 (solute carrier family 25 member 36)
- NAMPT (nicotinamide phosphoribosyltransferase)
- RPS29 (ribosomal protein S29)
- KDM3A (lysine demethylase 3A)
- RPLP2 (ribosomal protein lateral stalk subunit P2)
- RPS8 (ribosomal protein S8)
- RPS11 (ribosomal protein S11)
- RPL30 (ribosomal protein L30)
- RPS15 (ribosomal protein S15)
- STAT1 (signal transducer and activator of transcription 1)
- HMGB1 (high mobility group box 1)
- FKBP10 (FKBP prolyl isomerase 10)
- YWHAB (tyrosine 3-monooxygenase/tryptophan 5-monooxygenase activation protein beta)
- RPL36A (ribosomal protein L36a)
- RPS21 (ribosomal protein S21)
- RPS14 (ribosomal protein S14)
- RPL12 (ribosomal protein L12)
- RPS13 (ribosomal protein S13)
- RPL9 (ribosomal protein L9)
- COL1A1 (collagen type I alpha 1 chain)
- GARS1 (glycyl-tRNA synthetase 1)
- IER3 (immediate early response 3)
- NFE2L2 (NFE2 like bZIP transcription factor 2)
- ERO1A (endoplasmic reticulum oxidoreductase 1 alpha)
- RPL6 (ribosomal protein L6)
- RPL8 (ribosomal protein L8)
- RPL5 (ribosomal protein L5)
- HMGA1 (high mobility group AT-hook 1)
- CD36 (CD36 molecule (CD36 blood group))
- STAU1 (staufen double-stranded RNA binding protein 1)
- RPL35 (ribosomal protein L35)
- YBX1 (Y-box binding protein 1)
- RPS25 (ribosomal protein S25)
- GPBP1 (GC-rich promoter binding protein 1)
- KIF21A (kinesin family member 21A)
- UQCRB (ubiquinol-cytochrome c reductase binding protein)
- RPLP0 (ribosomal protein lateral stalk subunit P0)
- DDX5 (DEAD-box helicase 5)
- RPS2 (ribosomal protein S2)
- UBA52 (ubiquitin A-52 residue ribosomal protein fusion product 1)
- IMMP2L (inner mitochondrial membrane peptidase subunit 2)
- GATA3 (GATA binding protein 3)
- ATP5F1E (ATP synthase F1 subunit epsilon)
- DYNLT1 (dynein light chain Tctex-type 1)
- YWHAE (tyrosine 3-monooxygenase/tryptophan 5-monooxygenase activation protein epsilon)
- RPL7 (ribosomal protein L7)
- LMNA (lamin A/C)
- RPL37 (ribosomal protein L37)
- SRP14 (signal recognition particle 14)
- FTH1 (ferritin heavy chain 1)
- SSH2 (slingshot protein phosphatase 2)
- ZNF804A (zinc finger protein 804A)
- EIF2S2 (eukaryotic translation initiation factor 2 subunit beta)
- HNRNPA2B1 (heterogeneous nuclear ribonucleoprotein A2/B1)
- RNF145 (ring finger protein 145)
- ANKHD1 (ankyrin repeat and KH domain containing 1)
- FAU (FAU ubiquitin like and ribosomal protein S30 fusion)
- RPS17 (ribosomal protein S17)
- RPS12 (ribosomal protein S12)
- HAND2 (heart and neural crest derivatives expressed 2)
- PARP14 (poly(ADP-ribose) polymerase family member 14)
- GNAS (GNAS complex locus)
- PSMD3 (proteasome 26S subunit, non-ATPase 3)
- HNRNPD (heterogeneous nuclear ribonucleoprotein D)
- PTPRG (protein tyrosine phosphatase receptor type G)
